BRD-K72386335
Homo sapiens, Harmonizome dataset LINCS L1000 CMAP Chemical Perturbation Consensus Signatures

Set type: small molecule perturbation
Association: gene-small molecule associations by differential expression of gene following small molecule perturbation
Measurement: gene expression by L1000 assay

Increased expression (255):
CSK, TAF5L, DEPDC5, SFXN1, GOLGA8A, ZNF337, LRRC40, STIMATE, PLA2G2D, VAV1, ZBTB44, NUP133, MTCL2, PYGB, EOGT, ASIC2, CACNA1D, HERC5, LIMK2, TRIM33, BCL7A, CILP, PRND, UBE2O, ENTPD6,
TTC19, HEATR6, CTSW, KRT8, SF3A2, ZMPSTE24, MIA3, PSME3, POMZP3, POLR2J4, THOC5, ZNF629, ESR2, GYG1, HECTD4, PATZ1, PMS2P5, HOXC6, SASH3, CADPS2, RUNX3, GAPVD1, PPIP5K1, GPNMB, DDRGK1,
COX5A, MTMR9, ARID5A, GPSM2, CHD3, MYT1, LAT2, MRPL4, RNF31, GMEB1, RPL38, SRPRB, IL2RB, STAT4, RANBP3, NDUFB2-AS1, RNF2, KMT2B, CNOT6, DPP6, EIF4ENIF1, MISP, CHTOP, PPP1R17, MUC1,
AOC3, NF2, SFPQ, DOCK3, FEN1, SMG7, SRSF11, RHBDD3, CNNM3, SPOCK1, USP22, TRAPPC9, EIF2S1, CSPP1, CFAP69, VAV3, UBXN6, H2AC25, SEC24C, MAPK1IP1L, WDR73, TTC12, SIM2, ZNF45, CEP57,
KRAS, MAML1, NOP56, DDX4, KCND2, TRIM66, POLR1D, RPP38, PRF1, NAA50, FAHD2A, TCP11, CES3, OLIG2, BRD4, COL4A4, AKAP10, SP4, AOX1, DNAJC16, XAF1, MAPKAPK3, ZMYM2, POLR2A, NSD1,
ATP2B2, METTL2B, WDR6, SHCBP1L, MCM7, CELF1, SLC61A1, GMPR, BAHCC1, NDNF, SEC61G, SQOR, SMARCB1, ANXA9, HARS1, RASL12, GMNN, NFYC, NR6A1, SHC3, ASCC2, KDM5C, NEK4, CHIT1, CYBC1,
DHPS, IZUMO4, MME, CYFIP2, BCL2L1, SLC24A3, ATP5F1D, RNF187, MTCH2, PIN1, MIR124-1HG, MMP12, SNRNP35, ADAM19, STAG3, PLA2G7, CXCR3, ZNF562, CCDC69, SYCP1, HOXD9, RBM38, NBPF10, TOP3A, ASF1B,
GGA3, TNFRSF9, PPCDC, DCAF15, DROSHA, GTF2F1, FURIN, PARP6, TIMM9, USP32P2, KIAA0319, FAAH, MORC2, UBOX5, ZNF200, SMARCA4, MLF2, RRM2, RGS13, THOP1, DMRT1, RPRM, TBC1D10B, SMURF2, AHCY,
GPR157, SRRT, PRKCSH, KIF3A, MAN2A2, PSG1, SLC27A3, TMCC2, DENND3, CRTC3, AAK1, CCNE1, ADGRE2, E2F3, SMNDC1, RAD54L2, MDH2, BRD1, IP6K1, MOK, CDH22, RFPL2, PRMT2IP, PGK2, PIK3R1,
SPECC1L, IFNAR2, TUSC2, RNF40, GPR171, TKFC, ERCC1, EBI3, ZEB2, LPIN2, DHX30, DMTN, C21orf91, RNF123, TSPYL2, ELF3, UPK3B, ZNF506, NOTCH2NLA, SOBP, DZIP1, KLK2, MAP3K20, PWWP3A, WWC1,
DEDD, EIF3D, COL4A3, CDK12, CDC25A

Decreased expression (204):
PAPSS1, FCGRT, PDS5A, KRCC1, SPTLC1, PJA1, SEPTIN2, CHMP3, TMEFF1, MAN2A1, CDK2, SEM1, ITPRID2, SPTLC2, PPP2CB, TBC1D19, VIM, MTO1, BST1, TBCA, FEZ2, H2BC9, ADD3, NDFIP1, CLEC2B,
CD34, DUSP11, ATRAID, PER3, NUDT3, GNB1, BHLHE40, PDK1, KRT37, CALML3, FN3KRP, SERPINI1, VAMP3, UBR7, AP3B1, UTP25, ATF6, UBE2A, ITGB1, BDH2, HMGCR, ARHGEF5, POT1, CREG1, SCP2,
NHERF2, NECAP2, TSPAN3, CTNNA1, CAMKV, HLA-C, SHB, TAS2R10, SDF4, KCTD12, SPG21, CBR1, ADK, PDIA4, DOCK1, NPR2, PTTG1IP, DCAF17, TM6SF1, ERLIN1, HDAC2, HSPA1A, LY6H, RTCA, HP1BP3,
MYEF2, HTN1, MDH1, NCK1, TMEM59, RNF5, DNASE1L1, INSIG2, ARMCX2, CYB5A, SERTAD2, SOX9, CYTL1, DAP3, CEMIP2, TRMT61B, KRT75, KRTAP1-1, ZC4H2, OSER1, STAM, PCBP1, PIH1D1, RFC1, HAPLN1,
GLT8D2, OSBPL1A, ESM1, EZH2, ISCU, PITX2, EMP1, DAD1, CRLF1, SRGN, DRD3, OLFML2A, SPATS2L, GUF1, SLC2A3, TTN, FASTKD2, KLF8, PSMD10, NRGN, UBE2K, KIN, ALDH6A1, CDC123, KLC1,
MXI1, TUBB1, RHEBP1, MTSS1, RET, ZMAT4, LY96, FAM149B1, RXRG, SF3B1, TBC1D1, YWHAH, ARMCX3, TFG, CACYBP, SOX11, PJA2, KDELR3, FTL, AHCYL2, IL11, UBE2D3, ZNF175, NCBP1, PIK3C2G,
STAB2, CHMP2A, STX2, SIGLEC6, SMARCAL1, RSU1, RGS4, COL9A3, DCTD, RAB11A, ZNF395, TOM1L1, ITM2A, NDUFA10, ZNF638, AGAP1, SCFD1, YKT6, DNAJA1, HACD1, DNMBP, TPK1, IVNS1ABP, FOXC2, PPWD1,
TM4SF1, INTS12, FDPS, HOXA2, TIMP3, MAGEL2, AKT1, MED17, CDK20, TNFAIP1, MYLIP, GOSR2, ARL5A, DSP, IMPA2, GOLGA5, BEX1, LDB2, BCL11B, TRIP11, CHEK1, GOLGA4, CDC50A, ABAT, ZNF189,
TENT5A, XRCC4, BPI, SSBP2
